Gene list: G-Csfr C5 Warm Iri GSE152972 2
Species: Mus musculus
Database: Enrichr library RNAseq Automatic GEO Signatures Mouse
Study: GSE152972
Set type: genes differentially expressed between conditions of a GEO RNA-seq study

Up-regulated or higher (250):
Acox3, Slc2a12, Aco2, Slc25a11, Tmie, Pdk2, Slc2a4, Hacl1, Upb1, Dhtkd1, Stard8, Slc7a12, Slc22a22, Hsd3b4, Pyroxd2, Prkcz, Ugt3a1, Aamdc, Tmem229a, G6pc1, Tysnd1, Gk, Slc6a20b, Vnn1, Ankib1,
Slco4c1, Cfap68, Slc25a42, Smarca2, Casr, Fah, Decr2, Slc5a6, Slc25a23, Kcnj16, Gatm, Acad12, Abhd17c, Aldh5a1, Klhl3, Spp2, Klf15, Atp1b1, Prss8, Slc4a4, 4833439L19Rik, Aldh6a1, Akr1c21, Fmo5, Slc10a5,
Idh2, Slc22a1, Dpyd, Aqp11, Khk, Aqp1, Prok1, Slc39a5, Hykk, Lrpap1, Pank1, Bmp7, Gcdh, Mccc2, Gstk1, Bco2, Tkfc, Nrxn2, Aldh8a1, Rida, Mcur1, Gcnt1, Slc39a8, Aspa, Prodh2,
Sfrp1, Slc5a10, Reep6, Hnf1a, Mpst, Shpk, Ush1c, Amt, Cym, Cyp2j11, Ido2, D2hgdh, Hsd3b8, Ak4, Slc22a8, Ugt3a2, Lrrc3, Mdh1, Ugt8a, Ankrd13c, Sema4g, Hmgcs1, Cyp4a31, Acsm5, Slc25a10,
Tcea3, Ggact, Acss2, Cyp2e1, Tef, Cyp2j5, Ganc, Rdh16, Dpp4, Aacs, Tmem25, Slc34a1, Vwce, Folr1, Ascc1, Mgat3, Bckdha, Nepn, Ctsf, Aadac, Lzts3, Fut9, Ca14, Slc5a1, Fn3k,
Cndp1, Csad, Hpn, Shank2, Pfn3, Pgap6, Tmem178, Hadh, Ephx2, Hao2, Slc16a9, Sema3b, Slc2a5, Dnajc30, Bphl, Pfkm, Hsd3b9, Bkgd, Map7, Aldh9a1, Smim24, Ell3, Slc5a11, Uroc1, Phyhd1,
Acbd4, Gna14, Cdkl1, Kyat3, Pxmp2, Nus1, Etnppl, Cmbl, Tmt1a, Sord, Atp4a, Acox2, Ahcyl2, Acad11, Acad10, Dnajc12, Rab11fip4, Slc6a13, Galnt11, Slc8a1, Gm2a, Slc12a6, Pdzd2, Stard4, Ift122,
Sostdc1, Tmt1a2, Abca13, Tst, Pipox, Mansc4, Snx29, Zmynd10, Apoc3, Fbp1, Gpc4, Slc22a5, Nat8f1, Xylt1, Fahd1, Fabp3, Suox, Aldob, Cryl1, Pcx, Shmt2, Pecr, Tmem64, Slc16a7, Cyp2d9,
Arl6ip1, Dpys, Decr1, Slc25a16, Esrrg, Bsnd, Dhrs3, Akr1c14, Ttc36, Emx1, Ca4, Rnf152, Slc22a13, Fads2, Mgam, B3galnt1, Scn4b, P3h2, Slc5a8, Hlf, Susd3, Dcxr, Agt, Cpeb3, Rgl1,
Mme, F13b, Bnip3, Adhfe1, Ace2, Slc37a4, Thnsl2, Aldh1l1, Pah, Srr, Iqsec2, F5, Abat, Kl, Slc12a1, Auh, Pm20d1, Kmo, Adtrp, Paqr9, Sod2, Inpp5b, Glb1l2, Coq8a, BC089597

Down-regulated or lower (250):
Rtn4, Dysf, Tes, Flna, Zbtb38, Arpc1b, Thbd, Krt8, Popdc3, BC061237, Serpinb6a, Eif4ebp1, Clcf1, Zpr1, Eaf1, Rhbdf2, Plin2, Chrnb1, Pfn1, Eif6, Ehbp1l1, Fbxo6, Gm3573, Hspb1, Slco2a1,
Dis3, Dock5, Taldo1, Myl12a, Actb, Rin1, Sacs, Sqstm1, Gch1, Ppp2r5b, Akt1, Pxdc1, Ipo7, Cdk6, Dusp5, Clec4d, Tlcd3a, Tnfaip1, Tnfrsf10b, Lamb3, Fxyd5, Mt1, Ggta1, Tinagl1, Epha2,
Zdhhc18, Bak1, Plpp2, Cldn3, Cd44, Utp4, Cep85, Cnn2, Rps6ka4, Arl4c, Itpr3, Il24, Pgm1, Atp6v0a1, Ybx3, Vat1, Btg1, Srxn1, Ccdc86, Plat, Gpr35, Pinx1, Ywhah, Tubb5, Plp2,
Tpm1, Cfl1, Mapk6, Uck2, Clic1, Micall2, Jpt1, Tuba1b, Spred3, S100a10, Adam8, Flnc, Sf3b3, Myc, Ddx39a, Raph1, Msn, Enc1, Peak1, Fosl1, Cd68, Ppm1j, Mex3c, Limk1, Ppan,
Krt20, Nsun2, Steap1, Atf4, Dlgap4, Blcap, Tpm3, Eif4a1, Actg1, Ier5, Akr1b8, Tpm4, Mob3a, Cep170, Noc4l, Septin2, Ptrh1, Cldn1, Astn2, S100a11, Ahnak, Ifrd1, Zfand2a, Ptgfrn, Bcar1,
Serinc2, Cryab, Hsp90aa1, Rap2b, Capn2, Phlda3, Nras, Emp1, Prmt1, Ptprn, Cd151, Lrrc32, Tnfrsf22, Gm8024, Rnh1, Bcl2l1, Chd9, Bin1, Lrrc59, Ptpn12, Smox, Serpine1, Prrg4, Tex10, Tbrg1,
Zbed6, Hmox1, Vim, Mast4, Pdlim7, Actn1, Myo9b, Wdr1, Gm15280, Spsb1, Atf5, Lgals3, Las1l, Ddx21, Shtn1, Rab31, Gnl3, Anxa2, Grp, Ppp1r14b, Plaur, Lrp8, Anxa1, Itga3, Ftsj3,
Tgif1, Hmga1, Miga1, Cdkn1a, Gsta1, Xirp2, Il34, Slc12a4, Rrp12, Kctd5, Txnrd1, Ptpn23, Pvr, Pcolce2, Tubb6, Anxa3, Lrrfip1, Nrcam, Fkbp1a, Pgs1, Phldb1, Rdh11, Mybbp1a, Card19, E2f4,
Hsd3b7, S1pr2, Phc2, Vasp, Rasd1, Aen, Gm8212, Srd5a1, Mical2, Ngf, Slc2a1, Rras2, 1810055G02Rik, Tagln, Gm8126, Sf3b4, Gprc5a, Hgsnat, Src, Pold4, Map4k4, Lrrfip2, Baz1a, Rasl12, Tuba1c,
Tnc, Asns, Ier2, Slc25a24, Itga5, Sfn, Slc35e4, Morf4l2, Tmsb10, Tnfrsf23, Prr13, Ppp2r1b, Tuba1a, Ifngr2, Pdgfa, Gml2, Tsc22d1, Emp2, Tpm2, 1700001F09Rik, Vars1, Noc2l, Cstb, Sertad1, Loxl4
